Organism: Homo sapiens
Source: Harmonizome dataset Tahoe Therapeutics Tahoe 100M Perturbation Atlas
Set type: drug perturbation
Association: gene-drug perturbation associations by differential expression of gene following drug perturbation
Measurement: gene expression by RNA-seq

Increased expression (100):
HSP90AB1, PABPC1, HSP90B1, HSP90AA1, PTMA, PDE4B, TMSB4X, HDAC9, RPL19, PPP1R15A, HNRNPA1, AHNAK, VCL, HNRNPU, HSPA5, HNRNPA2B1, RPL3, FLNB, CALR, SRRM2, CALM2, EZR, DNAJC5, PCBP2, PYGB,
RPL11, NAP1L1, EEF2, GNPDA1, SET, EEF1G, BNIP3, HSPD1, NPM1, CRIM1, EGFR, CANX, INPP4B, SPTAN1, HSPA8, FHIT, PRPF38B, ANK2, LUC7L2, HDGF, LUC7L3, EEF1A1, ROCK1, EIF4B, CSF1,
RPL7, IMMP2L, TJP1, LOXL3, PDIA3, ZNF292, APP, APLP2, MYH9, HSPA9, PDGFC, ANKRD11, ENO1, PTPRG, ANP32B, SMC3, GANAB, ITGA6, KDM3A, OGA, SREK1, CD47, CCNL1, ANKRD12, SF3B2,
CSNK1A1, ASPH, MTHFD1L, YTHDC1, RSRC2, FBLN2, EIF1, CTBP2, PNN, SAMD4A, CLIP1, RSL1D1, BHLHE40, GSK3B, EPB41L2, CENPF, ANKRD36, RNF145, RPS8, RPL21, GOLGA4, SMARCC1, ELOVL5, RAD21, CSDE1

Decreased expression (100):
- GAPDH (glyceraldehyde-3-phosphate dehydrogenase)
- CPED1 (cadherin like and PC-esterase domain containing 1)
- ACTG1 (actin gamma 1)
- CCND1 (cyclin D1)
- RPL35A (ribosomal protein L35a)
- BMP10 (bone morphogenetic protein 10)
- PKM (pyruvate kinase M1/2)
- B3GALT1 (beta-1,3-galactosyltransferase 1)
- CITED2 (Cbp/p300 interacting transactivator with ED-rich tail 2)
- CD55 (CD55 molecule (Cromer blood group))
- EML4 (EMAP like 4)
- LOC112694756 (uncharaterized LOC112694756)
- EIF4A2 (eukaryotic translation initiation factor 4A2)
- WSB1 (WD repeat and SOCS box containing 1)
- RPS6 (ribosomal protein S6)
- ENO2 (enolase 2)
- POTEF (POTE ankyrin domain family member F)
- SDK1 (sidekick cell adhesion molecule 1)
- RPLP1 (ribosomal protein lateral stalk subunit P1)
- CACNB4 (calcium voltage-gated channel auxiliary subunit beta 4)
- SPATS2L (spermatogenesis associated serine rich 2 like)
- LDHA (lactate dehydrogenase A)
- TAS2R14 (taste 2 receptor member 14)
- SPRY4 (sprouty RTK signaling antagonist 4)
- STAT1 (signal transducer and activator of transcription 1)
- RPS13 (ribosomal protein S13)
- TEAD1 (TEA domain transcription factor 1)
- SSBP2 (single stranded DNA binding protein 2)
- GPATCH8 (G-patch domain containing 8)
- DIAPH3 (diaphanous related formin 3)
- MINDY2 (MINDY lysine 48 deubiquitinase 2)
- HERC4 (HECT and RLD domain containing E3 ubiquitin protein ligase 4)
- S100A4 (S100 calcium binding protein A4)
- RPS24 (ribosomal protein S24)
- ALDH1A2 (aldehyde dehydrogenase 1 family member A2)
- IRF2BP2 (interferon regulatory factor 2 binding protein 2)
- ASCC3 (activating signal cointegrator 1 complex subunit 3)
- SOX6 (SRY-box transcription factor 6)
- ZNF608 (zinc finger protein 608)
- PAFAH1B1 (platelet activating factor acetylhydrolase 1b regulatory subunit 1)
- FBXO11 (F-box protein 11)
- LOC102724023 (glutamine amidotransferase class 1 domain containing 3B)
- IARS1 (isoleucyl-tRNA synthetase 1)
- RPL27A (ribosomal protein L27a)
- INTS6 (integrator complex subunit 6)
- FER1L6 (fer-1 like family member 6)
- ECT2 (epithelial cell transforming 2)
- PNRC1 (proline rich nuclear receptor coactivator 1)
- SPRY2 (sprouty RTK signaling antagonist 2)
- MBNL1 (muscleblind like splicing regulator 1)
- RFC3 (replication factor C subunit 3)
- GCLM (glutamate-cysteine ligase modifier subunit)
- RPLP0 (ribosomal protein lateral stalk subunit P0)
- FAF1 (Fas associated factor 1)
- PUM2 (pumilio RNA binding family member 2)
- THBD (thrombomodulin)
- CCNH (cyclin H)
- WDR45B (WD repeat domain 45B)
- SLC9D1 (solute carrier family 9 member D1)
- TASOR2 (transcription activation suppressor family member 2)
- CYB5B (cytochrome b5 type B)
- MKLN1 (muskelin 1)
- SP100 (SP100 nuclear body protein)
- RAB7A (RAB7A, member RAS oncogene family)
- ARHGAP25 (Rho GTPase activating protein 25)
- TAOK1 (TAO kinase 1)
- CDK14 (cyclin dependent kinase 14)
- PRKCI (protein kinase C iota)
- TBCA (tubulin folding cofactor A)
- IFITM3 (interferon induced transmembrane protein 3)
- KLF6 (KLF transcription factor 6)
- CBL (Cbl proto-oncogene)
- LRRC58 (leucine rich repeat containing 58)
- MYO5C (myosin VC)
- SLC1A3 (solute carrier family 1 member 3)
- TBL1X (transducin beta like 1 X-linked)
- TUBA1B (tubulin alpha 1b)
- BMP2K (BMP2 inducible kinase)
- ATP1B3 (ATPase Na+/K+ transporting subunit beta 3)
- GPATCH2L (G-patch domain containing 2 like)
- EIF2AK2 (eukaryotic translation initiation factor 2 alpha kinase 2)
- KIAA1328 (KIAA1328)
- RPS23 (ribosomal protein S23)
- MSRB3 (methionine sulfoxide reductase B3)
- MAN2A1 (mannosidase alpha class 2A member 1)
- RPS27A (ribosomal protein S27a)
- ZMYND8 (zinc finger MYND-type containing 8)
- PRG2 (proteoglycan 2, pro eosinophil major basic protein)
- MLIP (muscular LMNA interacting protein)
- CCDC138 (coiled-coil domain containing 138)
- RTN3 (reticulon 3)
- SIPA1L1 (signal induced proliferation associated 1 like 1)
- SSH2 (slingshot protein phosphatase 2)
- ARF1 (ARF GTPase 1)
- DDX17 (DEAD-box helicase 17)
- ZNF217 (zinc finger protein 217)
- RPS2 (ribosomal protein S2)
- MBTD1 (mbt domain containing 1)
- CORIN (corin, serine peptidase)
- CCSER2 (coiled-coil serine rich protein 2)

Gene set: Belumosudil_SNU-1
Belumosudil perturbation in SNU-1 cell line (Tahoe Therapeutics)
